# Pimitespib_SNU-423

Organism: Homo sapiens
Source: Harmonizome dataset Tahoe Therapeutics Tahoe 100M Perturbation Atlas
Set type: drug perturbation
Association: gene-drug perturbation associations by differential expression of gene following drug perturbation
Measurement: gene expression by RNA-seq

Pimitespib perturbation in SNU-423 cell line (Tahoe Therapeutics)

Increased expression (100):
HSP90AB1, HDAC9, LDHA, PABPC1, NAV2, EDIL3, MYH9, SERPINE1, FN1, SPARC, EGR1, IL1RAPL1, HSP90AA1, GPC6, MSN, B2M, VEGFA, APLP2, PKM, EEF2, ARRDC3, VCAN, IMMP2L, SVIL, ASPH,
SOD2, IQCJ-SCHIP1, RPS12, GAPDH, COL6A3, RUNX1, HIVEP2, IFIT2, EEF1A1, LOC102724023, FTH1, ANKRD1, RPL7, PLOD2, ZMIZ1, TNIP1, ZNF292, MAML2, CD44, EEF1G, FOSL1, CENPF, TNFAIP3, THBS1, RPL21,
IGFN1, PHLDA1, SMAD3, BIRC3, PCBP2, LGALS3BP, RAD51B, P4HA1, PTPN14, UBA6, TPM3, SYNJ2, PTK2, MX1, MBNL1, PSD3, RPL3, PPP1R15A, FAM120A, ENO1, GBE1, TBL1XR1, FNDC3B, SFTPA2, EIF2AK2,
WWOX, MYO10, CDK19, YBX1, ANKS1B, TBC1D5, RPS18, PRKDC, FOS, FLNA, PPFIBP1, TAGLN2, TEAD1, TPM1, FHIT, MCL1, BNIP3, PDCD4, FER, HSPD1, FOSB, INPP4B, RBFOX1, METTL15, SSRP1

Decreased expression (100):
HSPA5, TPT1, VIM, IER3, KCNMA1, HLA-B, HSP90B1, AKAP12, NAMPT, P4HA2, PTMA, GNAS, KDM3A, TMSB10, VCL, ELL2, PAPPA, LRRFIP1, WSB1, FTL, EIF1, MT2A, SLC38A2, ZMYND8, CADM1,
CANX, SPTBN1, FRMD4A, PNRC1, AHNAK, TRPC4AP, RPS24, NABP1, ARFGAP3, MARCKS, GNB1, BTG1, GRIN2A, PHF3, FRMPD4, CAVIN1, KPNB1, GOLGA4, PALLD, ZFAND3, RPL37A, RABGEF1, ACTG1, DST, SMYD3,
AFF3, BASP1, RRBP1, HLA-E, RPL38, ARL6IP1, COL1A1, OGA, HDLBP, ARPC2, ARHGAP5, WTAP, RPL31, NFAT5, AFF4, RND3, RBM39, MAP4, PPFIA1, COPB1, TPM4, RAI14, HM13, NAP1L1, RPLP2,
HIF1A, SLC38A1, ARFGEF2, ABI3BP, HNRNPH1, RPL34, NUFIP2, FBXO11, THBS2, PGK1, WDFY1, PRRC2C, YWHAZ, ACSL4, INHBA, TFPI, LHFPL2, MXI1, NPEPPS, TMEM263, ENO2, PJA2, OSBPL8, ERRFI1, GOPC
